# iproniazid-6359

Organism: Homo sapiens
Source: Harmonizome dataset CMAP Signatures of Differentially Expressed Genes for Small Molecules
Set type: small molecule perturbation
Association: gene-small molecule associations by differential expression of gene following small molecule perturbation
Measurement: gene expression by microarray

Increased expression (97):
- ABHD17B (abhydrolase domain containing 17B, depalmitoylase)
- ALDOB (aldolase, fructose-bisphosphate B)
- ALG12 (ALG12 alpha-1,6-mannosyltransferase)
- ANAPC5 (anaphase promoting complex subunit 5)
- ANKLE2 (ankyrin repeat and LEM domain containing 2)
- APOE (apolipoprotein E)
- ATP9A (ATPase phospholipid transporting 9A)
- ATXN3 (ataxin 3)
- BMP7 (bone morphogenetic protein 7)
- CALM1 (calmodulin 1)
- CD6 (CD6 molecule)
- CDH10 (cadherin 10)
- CEP350 (centrosomal protein 350)
- CYFIP2 (cytoplasmic FMR1 interacting protein 2)
- DENND3 (DENN domain containing 3)
- DESI2 (desumoylating isopeptidase 2)
- DNAJB5 (DnaJ heat shock protein family (Hsp40) member B5)
- EDA (ectodysplasin A)
- ELL (elongation factor for RNA polymerase II)
- ELMO2 (engulfment and cell motility 2)
- EMC3 (ER membrane protein complex subunit 3)
- ENPEP (glutamyl aminopeptidase)
- FBXW10B (F-box and WD repeat domain containing 10B)
- FGF20 (fibroblast growth factor 20)
- FOXG1 (forkhead box G1)
- FOXN2 (forkhead box N2)
- FRMPD1 (FERM and PDZ domain containing 1)
- GPC1 (glypican 1)
- HAMP (hepcidin antimicrobial peptide)
- HLA-DPA1 (major histocompatibility complex, class II, DP alpha 1)
- HOXC10 (homeobox C10)
- IFI44L (interferon induced protein 44 like)
- IL1RN (interleukin 1 receptor antagonist)
- INO80B (INO80 complex subunit B)
- IPO8 (importin 8)
- ITK (IL2 inducible T cell kinase)
- KDM4C (lysine demethylase 4C)
- KHDRBS2 (KH RNA binding domain containing, signal transduction associated 2)
- KLF13 (KLF transcription factor 13)
- LAMA4 (laminin subunit alpha 4)
- LAMP1 (lysosome associated membrane protein 1)
- LAX1 (lymphocyte transmembrane adaptor 1)
- METTL16 (methyltransferase 16, RNA N6-adenosine)
- MGAT2 (alpha-1,6-mannosyl-glycoprotein 2-beta-N-acetylglucosaminyltransferase)
- MLLT10 (MLLT10 histone lysine methyltransferase DOT1L cofactor)
- MVK (mevalonate kinase)
- MXD4 (MAX dimerization protein 4)
- MYL10 (myosin light chain 10)
- MYO1F (myosin IF)
- NCOR2 (nuclear receptor corepressor 2)
- NDE1 (nudE neurodevelopment protein 1)
- NFIB (nuclear factor I B)
- NPFFR1 (neuropeptide FF receptor 1)
- NRIP3 (nuclear receptor interacting protein 3)
- OGT (O-linked N-acetylglucosamine (GlcNAc) transferase)
- OSMR (oncostatin M receptor)
- PADI2 (peptidyl arginine deiminase 2)
- PDE4DIP (phosphodiesterase 4D interacting protein)
- PI4K2A (phosphatidylinositol 4-kinase type 2 alpha)
- PKNOX1 (PBX/knotted 1 homeobox 1)
- PLK3 (polo like kinase 3)
- PRB3 (proline rich protein BstNI subfamily 3)
- PRDM14 (PR/SET domain 14)
- PTPN11 (protein tyrosine phosphatase non-receptor type 11)
- RASSF4 (Ras association domain family member 4)
- RBBP9 (RB binding protein 9, serine hydrolase)
- RGS12 (regulator of G protein signaling 12)
- RGS14 (regulator of G protein signaling 14)
- RIMS3 (regulating synaptic membrane exocytosis 3)
- RNF5 (ring finger protein 5)
- RPL7 (ribosomal protein L7)
- RWDD2A (RWD domain containing 2A)
- S100A13 (S100 calcium binding protein A13)
- SAYSD1 (SAYSVFN motif domain containing 1)
- SCARA3 (scavenger receptor class A member 3)
- SCN10A (sodium voltage-gated channel alpha subunit 10)
- SENP5 (SUMO specific peptidase 5)
- SFI1 (SFI1 centrin binding protein)
- SLC1A7 (solute carrier family 1 member 7)
- SLC25A30 (solute carrier family 25 member 30)
- SOX15 (SRY-box transcription factor 15)
- SRD5A3 (steroid 5 alpha-reductase 3)
- SUPT6H (SPT6 homolog, histone chaperone and transcription elongation factor)
- TBC1D17 (TBC1 domain family member 17)
- TFAP4 (transcription factor AP-4)
- TGFBI (transforming growth factor beta induced)
- TMF1 (TATA element modulatory factor 1)
- TNFSF10 (TNF superfamily member 10)
- TRAK1 (trafficking kinesin protein 1)
- TRAPPC14 (trafficking protein particle complex subunit 14)
- VCAM1 (vascular cell adhesion molecule 1)
- VCAN (versican)
- VGF (VGF nerve growth factor inducible)
- XIAP (X-linked inhibitor of apoptosis)
- XRCC4 (X-ray repair cross complementing 4)
- ZNF117 (zinc finger protein 117)
- ZNF862 (zinc finger protein 862)

Decreased expression (98):
MGAT4A, CCNA1, NDRG4, SUZ12P1, FA2H, AP1B1, HMBOX1, ZNF747, TUBA3C, P2RY2, BNC1, EYA4, MX1, DDX6, FBXO2, ZNF358, UEVLD, IFNAR1, ALKBH4, MAN2C1, TUT1, HDAC5, PPP1R13L, PITPNM1, CCDC69,
NR1H3, ADAMTS3, MBTD1, DHX38, FAM204A, GINS4, ZNF606, SLC35C1, SHPK, TRIM45, IL15RA, CDK3, HPS6, EMSY, KRI1, POLR3D, MYOZ3, ZNF652, SDC3, CDH3, CNIH3, PGAP6, HDAC7, FBXL6, HSPA2,
GJC1, RAB3IL1, LRP3, PRICKLE3, PLPPR4, CHST8, JHY, RNF19A, NUBPL, CRYBA2, FCHO1, TRPC4AP, CADPS2, RAB5B, VEZT, ZNF10, PDIA3, MYO1E, FCGRT, ZNF665, GIT2, AKR1B1, INO80D, PILRB, MAGEH1,
FBXL7, BCL11B, CTC1, HIRA, ETV4, LRRC37A3, UNC93B1, TIMM50, ACADS, CATSPERZ, NOTCH1, HOXA6, STX1A, FAAP100, VPS33A, ADAMTS5, SLC12A6, USP5, PRELID3A, TSC22D4, FUZ, TTC4, SLC4A2
